Set: A549 PRACINOSTAT 100NM 24H
Species: Homo sapiens
Database: Enrichr library Sciplex Drug Perturbation Signatures 2025
Set type: genes differentially expressed after treatment with a drug or compound
Resource: https://jaspar.elixir.no/

Up-regulated or higher (500):
ADGRG6, PDZD8, UQCRC2, EIF4G2, MRPL13, TRPS1, TGM2, PRPF40A, TBC1D4, TNFSF15, TBC1D1, CUX1, TAX1BP1, CTIF, RPL18, SAMD12, NHS, ABTB3, KMT2E, HIF1A, PILRA, GLI2, SIL1, RPL3, NAA35,
SFMBT2, UBL4A, HIBADH, VDAC2, FBXL7, MAGED1, RPLP1, NPTXR, TCF7L2, KRT8, UBE4A, MAML2, CLNS1A, SHROOM3, GPRC5A, BMERB1, RALGAPA2, MAN2A1, MAP7, DOCK5, TPR, FHIT, AKR1B1, FRK, PLCB1,
SLC25A46, CLDN2, SUSD1, ARL4C, SLIT3, MECOM, LANCL1, FRMD3, TRIP11, CD44, PPP1R21, VMP1, PDIA6, SERINC5, P3H4, DCBLD2, ATP1B1, LRP11, CDC50A, FLOT1, EEF2, PGRMC1, PROC, HSD17B10, TMEM41B,
CRIM1, PHLDB2, RBMS1, SSR1, TMBIM6, KDELR1, TMCC1, MAP1B, PTEN, SERPINE1, ZFP36L1, RPS18, HSPG2, TGIF1, KMT2C, TEAD1, ABLIM1, LCOR, SYNJ2BP, XYLT1, SYT1, CLU, APLP1, ERC2, ITGA5,
TMTC2, PRKCSH, RBM20, PHTF2, MACF1, CHST11, ALDH1A2, MAP4K4, ZMAT4, PXMP2, SLC43A2, RPS21, CD81, URB1, KSR2, FGD6, DNAJC1, CNTN1, HIP1, PTPRF, TGOLN2, SLC2A13, TBX3, ACSL4, SLC7A7,
MGAT5, NEBL, CEACAM6, AFDN, SLC25A12, SCN9A, PDLIM5, LACTB2, EXOC6B, ATP2B1, EHD2, PKM, NCEH1, METAP2, GSTP1, YWHAB, QSOX1, RYBP, MBNL2, AAK1, SFTPA2, NTS, PPFIBP1, RAB3B, PCSK5,
OSBPL8, MAPK14, RTN4RL2, PCYOX1, BSG, CXXC1, CLPTM1, AHNAK, TMEM184B, HADHA, KLHL29, DOCK3, KRT18, PLD5, GAB2, ENOX1, CYP24A1, SNAP25, SRGAP1, SNF8, PPM1H, KRT19, SEZ6L2, ANK3, UACA,
SLPI, NKTR, LIMCH1, CCNYL1, SDK2, ZFHX3, LAMP1, SSR2, GPC6, EPHX1, CRACD, RDX, FCGBP, LMAN2L, LGMN, IGF1R, STAT4, CRADD, USP40, SLC38A1, ARHGAP35, CAMK1D, SRSF3, STAU2, UBASH3B,
PTCD3, ARMH1, ASCC1, POTEF, SKAP1, PGRMC2, SPRED2, HM13, RHOBTB1, SCD, NOS1AP, MYO1E, TANC1, COL4A6, COL4A4, RRBP1, BCL2L1, DCLK2, UBE3D, SKAP2, MARCKS, TUBA1A, PCLO, CDKL5, ETHE1,
ARL15, MEIS2, RORA, DPYD, PRSS23, ATP6V0A1, SLC23A1, PRICKLE2, BABAM2, CEMIP2, OSMR, PLEKHM3, TGFB1, PACS1, RFX3, RAD51B, CANX, ICA1, UNC13A, SH3PXD2A, AKAP12, CCM2, ADGRG1, DOCK4, RPS29,
GRN, CASK, BRWD3, GSPT1, PEG10, COL5A2, FMNL2, PTP4A2, TPM4, EIF3I, ARID5B, SOX6, SERPINE2, CDC37, SCARB1, B2M, AKT3, PDE4B, PCMT1, IQGAP2, FOXP1, EPS8, NR6A1, DUSP16, PIGM,
EML4, RIMS2, CSNK2A2, SAMD4A, AGTRAP, AUTS2, SLC30A7, MUC13, RPS16, EDA, DNM3, FADS2, PIK3C2A, LTA4H, IMMP2L, GPX2, TSPAN5, GDE1, SLMAP, RERE, AOPEP, GTF2IRD1, S100A6, DNAH14, CMTM8,
TRAM1, PTBP3, FBN2, XRN2, HACD3, BDNF, MORC4, RNF43, LRBA, LTN1, STOX2, F2R, KDM5B, MTR, CCDC47, LHFPL2, DHCR24, H1-10, PRAG1, OSBP, MUSK, RPLP0, ANXA6, WDFY1, HEATR5A,
JAZF1, LIPH, KTN1, NFAT5, URGCP, SLC35F3, CDK6, FOXN3, IGF2BP2, THSD4, GRK5, IGF2R, ABHD12, CHEK2, DST, ADAMTS6, EIF4G3, RNF220, GALNT6, CYFIP2, TFPI2, FRMD5, EML6, HIVEP3, NPTN,
FLNA, AKAP6, NHERF1, KDM5A, GUCY1A2, LAMB1, ABHD18, FAU, PHEX, TFB1M, ATP8B1, PLA2G4A, TMEM245, PLOD2, ANXA1, MANSC1, BCOR, FASTKD1, RPN2, MACROD2, ARHGAP18, ACTN4, SPATA17, ITGB1, PDLIM1,
TIMP2, H3-3B, MPG, SLC38A10, MBOAT7, CATSPER2, CHGB, COX8A, CALR, CHD4, GPCPD1, OLFM2, ITGB4, USP49, CADM1, FGD4, GLS2, SPTBN1, UGGT1, COMMD1, TMEM135, PARD3, SEL1L, NR2C1, RNF13,
SYTL2, POC1B, AGPS, ACADVL, VCL, ZNF609, PLEKHA5, F5, CFAP44, SEMA3C, CYB5B, EML2, VWA8, POLR2L, STRBP, P4HB, PPP3CA, TRIM9, NPHS1, PERP, TNS3, IL6ST, KCNH7, FGF13, SDK1,
PDK4, NUCB1, LRRC49, BICDL1, GDA, ACSS2, TGFBR3, FAT1, SCN8A, GABRB3, MED13L, AUP1, UBE2G2, ADAM22, NDUFA2, COX6A1, ENAH, CACNB4, ADAM10, ITGA3, PLD3, FGG, ROBO1, RPS6KA3, GREB1L,
RBM19, GOLGA2, RPS5, MRTFA, PXDN, STK33, RPL28, SCGB1D1, UBB, CAMKMT, IRAK2, ACSL3, CTSD, PCED1B, CELSR2, SBF2, PRKRIP1, NRAS, PPM1L, MOSMO, HPGD, RABEP1, TPI1, RTN3, FOXO1,
PPM1E, SLC7A2, CALD1, SEL1L3, RPS6KC1, NFIA, SEMA3A, ZNF367, COL4A3, RPS3, FNDC3B, APP, COX6B1, GRIN2D, EGFR, SLC38A7, SLC16A3, SLC27A2, PPARG, PLEKHH2, ZMYND8, BTG1, MLEC, CFH, SUB1

Down-regulated or lower (500):
SLC22A3, IGFBP4, PCDH9, RNASE12, PTPRM, PLS3, ZSWIM6, USP34, CHD9, ZBTB4, GLIS3, TMEM65, HSP90AA1, ZBTB35, HDGF, HIPK2, ASPH, CENPP, CHLSN, ARFGEF2, CDC27, DNAAF9, RBM47, FBXL17, EIF3E,
ABL2, OSGIN2, AATF, SRC, PIP4K2A, SLC25A13, BAZ1B, ZFAND6, PHACTR4, MAP4, ASAP1, NEB, NUCKS1, TUBA1C, AP3B1, ASH1L, ZFX, PRRC2B, LMNA, RFX7, EPC2, DNM2, SHANK2, MAGT1, CSE1L,
MAP4K3, PDE10A, UBA2, NF1, CSGALNACT1, MRTFB, ARID4B, NAMPT, LPGAT1, ATE1, NUP98, CACNA2D1, ATRX, TTC19, ZBTB20, EIF2S2, ZNF346, AKR1B10, ATAD2B, ECT2, CHD1L, USP14, CKAP5, PMEPA1, RBM26,
SCAF11, NFATC3, RAD18, TALDO1, TET3, RIOK3, STIP1, RICTOR, MLXIP, SMIM14, CNTNAP3B, FAM168A, SRPK2, USP36, PHGDH, BRAF, KANK1, TMOD3, TRAPPC10, PELP1, MGME1, APPBP2, SREK1, CYRIB, GEN1,
COG5, CDC42BPB, AP2B1, RABEPK, CCDC138, STAG2, ALDH3A1, DNM1, SYNJ2, RHPN2, YWHAQ, WWOX, KDM3B, PAFAH1B1, KAT6B, KANSL1, MYO9B, HNRNPUL1, LGR4, BAZ2B, TPM2, ZNF618, SUCLG2, CREBBP, ANLN,
RIN2, NEO1, HGD, SRFBP1, URI1, GPRIN3, CUL1, RPRD2, ARHGAP11B, MCM4, PTBP1, CLIP1, GNB1, PLAUR, SPG11, TRAF3, PSMA4, TM4SF4, DHDDS, CAMK2D, LRRFIP2, KYNU, MUC5AC, KRIT1, ZFR,
ANKRD17, ETNK1, CNOT10, LGALS3BP, RALGAPB, NSD2, MDM2, SPIDR, TBC1D8, TUBB, IGSF1, ALDH3B1, WDR73, MYO18A, KRT81, STK24, TPX2, PDE4D, KDM2A, SMG6, WRN, SLC3A2, NINL, GPC1, SFXN5,
HDLBP, AHI1, SIK3, MGST1, MAP3K20, RPS4X, BOD1L1, FOSL1, SP3, GBE1, RAB10, CNOT4, NCOA3, PHC3, PDIA3, RNF216, EIF4B, XPO1, LUC7L, IPO9, SRRM2, ENO1, AURKA, DOCK1, MCPH1,
CA12, NCOA2, SNX5, TUBGCP5, CENPF, CTBP2, PSEN1, FTL, GNPDA1, SRPK1, UNK, ADAM17, TCEA1, RSL1D1, PLS1, KIF4A, UBE2R2, PRPF8, RBMS2, RBFOX3, TOP2A, ABCC3, INO80, CCDC88A, KPNB1,
ASXL1, AFAP1, RBM39, GFPT1, ACOD1, AP1M2, NUMB, DYNC1H1, SUPT16H, ST3GAL3, YWHAG, BRCA1, SLC45A4, RPS19, BAZ1A, ATM, USP53, GTF3C2, PPIG, WNK1, FOXO3, KLF5, VPS51, RILPL1, MCU,
TASOR2, TGFBR2, SPPL2A, STRN, LARP1, YWHAE, TRPM7, HIPK3, CDK5RAP2, SUZ12, RPL15, RBM6, WAPL, PMS1, FANCD2, PTPRA, BCAS3, OPHN1, IPO7, LMTK2, RALY, GCLC, TCF12, TRIP12, CENPE,
GDNF, NR3C1, TBCA, TXNRD1, MYO10, NIPSNAP2, SETX, PHF20, PMM2, AK1, CACNA1D, PAPPA, JMJD1C, ARHGAP26, CPLX2, SLC7A5, BPTF, WWTR1, TRIM33, BICC1, PRKCA, BUB1, ZNF207, MROH1, PHIP,
ELMO1, AVL9, NPM1, RPS9, ELF2, TUBA1B, MTHFD1L, ZZEF1, TNPO1, ZSWIM7, SCAF8, TRIM37, KNTC1, BRIP1, UBE2D2, ANKRD28, SQSTM1, LSM14A, SRP68, SMC4, PPM1B, MORF4L1, USP47, TCF25, SOS1,
SMC5, PRR11, PCDHB16, PLEKHA6, NOP58, TFDP2, TTLL10, PTGR1, TUBB4B, ABR, R3HDM1, OLA1, KIF11, MED13, TAOK1, ATXN3, GPATCH8, UBE4B, TFPI, SOCS6, MUC5B, RNF19A, PRKDC, GCLM, CFLAR,
CPLANE1, PPP6R3, TM4SF1, TFCP2, NUSAP1, TOP1, PLXNA2, ASPM, FAM177A1, NCAPG2, CP, UBTF, ABCC1, CLMN, FANCI, PRPF3, KIF5B, TULP3, IGSF11, COPB1, CD109, WDR62, ALDH1A1, FUS, NCOR1,
SND1, TRA2A, EGLN1, SMARCA1, PTPN4, RPAP2, NEDD4, ITFG2, PDE8A, SIPA1L3, BIRC6, CDR2, METTL16, SETD5, NFIB, LARGE1, LATS1, DCAF7, CDC42BPA, EXT1, DIAPH3, TBL1XR1, ERRFI1, TRIO, MLPH,
ERBIN, LRRC23, GCNT2, SGMS1, DGKD, PRC1, PTP4A1, AGAP1, MKI67, PPP6R2, RBBP4, ATL2, PTPRG, B4GALT4, TLK2, RNASE3, WDR43, FN1, KIF14, ESYT2, NSD1, HDAC8, JUP, BTRC, GALM,
EIF3A, KIF20B, PSMD11, HP1BP3, ETFA, KMT5B, GULP1, BMPR1A, RABGAP1, NUFIP2, LIMS1, ACTR2, RPL13A, STAU1, REV1, MAP2K5, UNC13B, MAP4K5, CEP128, RBM14-RBM4, ECPAS, CCDC91, LDHB, ABCC2, EHBP1,
PUM2, EIF2S1, VCP, ST6GAL2, DNAJC5, TNPO3, DUSP4, PTER, SMG1, NFE2L2, ANXA2, FAF1, GTF2I, CEP95, LDLR, HJURP, KDSR, MPRIP, PHLPP1, DNA2, SPAG9, TP53, EEF1D, RBM25, SMIM44,
PCCA, RBPMS, LRIF1, RNF115, MAP3K2, KIF13A, ITSN2, CCNY, SH3D19, RBFOX2, RAP1B, EPB41L1, LOC112694756, UBE2G1, NEMF, CYFIP1, ADAMTS10, GLG1, PRPF38B, SAE1, GSR, TNFRSF10B, AGO2, NSRP1, ZNF638
